TGFb
Organism: Homo sapiens
Source: PROGENy, expression response to pathway perturbation

Most responsive genes, best first:
1. Up: LINC00312, TSPAN2, SMAD7, NOX4, COL4A1, CAVIN4, ID4, BMPR2, SKIL, RASL11B, COMP, LMCD1, MRAS, ID1, SYT15, CILP, CNN1, ADAM12, ITGA11, COL5A1, MFAP4, FSTL3, IL11, ID3, NINJ2, PLN, BGN, CRLF1, CALD1, MYOZ1, COL4A2, PMEPA1, SAMD11, COL1A1, NUAK1, ATP10A, CDH2, LTBP2, EFR3B, TPM1, XYLT1, SLCO2A1, SYNDIG1, GRIA3, XRCC4, RUSC2, ACOX3, LECT2, UNC5B, GALNT10, ACTC1, LRRC32, OPCML, PKNOX2, RFLNB, LRRC15, PODNL1, DACT1, HSD17B6, GOPC, RASD2, KIRREL3, SH3PXD2A, FBLN5, MEX3B, C3orf80, PLCB4, ISLR2, YIPF5, OLFM2, CHST3, TUFT1, SPHK1, SEMA7A, P2RX1, CDKN2B, PAWR, SNAI1, LIMS2, TNFSF4, NEDD9, SMAD6, DGKI, BCOR, SGPL1, SMURF1, SPECC1, ARFGAP1, UACA, SLC16A2, DCBLD1, KCTD11, ARHGEF40, DSP, DYSF, COL10A1, CSDC2, KIF26B, LIN7B, DLX2, ADAMTSL3, PRR5L, SEPTIN11, NXPH4, PDLIM3, PGM3, DLC1, TNS1, AUTS2, CDC42SE1, BMP6, DCLK2, GRB10, NRBF2, SMCO4, ADCY7, FAP, ERG, IGF1, SULF1, EXTL1, HAS1, HACD1, LDLRAD4, EPHB3, CTPS1, MAP3K2, RASGRP1, DIXDC1, SYNPO2L, POSTN, DYRK2, PXDC1, TM6SF1, GXYLT2, CBFB, MAMDC2, COL8A2, MYOM3, SHROOM4, AMIGO2, ANKLE2, FERMT2, ADAMTS4, RNF121, HES1, VSTM4, KLHL26, GLI2, PPP1R13L, EPHB2, MAP6, ITGA4, JUNB, LRRN3, GADD45B, CHST11, ZNF48, CLDN14, DSE, NDEL1, GSTT2, CLTCL1, BLOC1S2, ITIH3, OLFML3, RCN3, MLXIP, SERPINE1, HECTD2, FHL3, IVNS1ABP, PNMA1, APBB2, MAMLD1, MBOAT2, DZIP1L, XIRP1, ITGAV, CTIF, TMC7, PDGFA, RBP1, SLN, COL1A2, PDGFC, ADAM19, AQP1, COL16A1, AGPS, P4HA3, PRRX2, FBXL21P, R3HDML, PLXND1, CREB3L2, ARK2N, ST6GAL2, GLS, MCF2L2, DHRS2, PHTF2, RARA, LIMK2, ZMIZ1, NGF, NKD1, LIMK1, WWC2, FN1, PDE11A, TGFBR1, TSPAN13, GOSR2, SCX, TGFB1, RHOJ, ADAMTS2, NGEF, S1PR5, IGFBP7, LANCL2, TCF4, SMAD9, GABRQ, AMTN, TENM4, FOXP1, C5orf46, SLC10A3, AMZ1, ZNF821, CACHD1, WNT5B, PID1, LARP6, ACOX1, SYNE1, SLC22A3, COL7A1, DUSP26, SEC14L2, CCL11, SLC6A19, ABLIM2, PCK2, ADGRF5, CYP27C1, ID2, UBL3, HBEGF, PTPN21, DRP2, PIEZO1, SSBP3, ANKRD44, AEBP1, TSHZ3, ANKRD1, ADRA2A, ADAMTS6, ARL4A, MAP3K4, LCE3D, IER5L, SPARC, KLC1, SLC7A5, TMEM190, CCDC80, HOXC9, DPY19L1, MRC2, MINAR1, VCAN, CHFR, TBX3, MFAP3L, TLL2, QPCT, EGR2, TTMP, ASS1, SLC3A2, INHBB, SEL1L3, FZD7, ZNF281, MMP2, NPHS2, NOTCH3, GPX7, PTPRE, WTIP, SLC19A2, JPH2, HNF4A, GATA2, PDGFRB, ATOSB, HEY1, SMARCD3, ATP13A2, BEND7, PRKCI, PRPS1, PRG4, COL5A2, NOTCH2, CAMKK1, PSAT1, CSRP2, SERTAD1, PPFIA1, LIMCH1, DNAJB5, IL13RA1, TET3, PDLIM7, DOCK9, ADGRA2, NALCN, CSN1S1, STK38L, SPTLC2, FBXO32, LBH, CEBPG, CRIP2, FNIP2, FRMD6, MAGI1, SLAMF8, EML1, INHBE, SKI, CCN2, PLEK2, DNAJC22, TEAD4, SS18, TAGLN, DOK6, UBE2J1, EVA1A, NKIRAS2, AREL1, ZNF175, HPS5, MTHFD2, PHLDB1, SAMD1, TP53I3, RASSF2, ODAPH, FAM83G, MFAP2, HOMER1, GOLGA5, SORBS1, IHH, RNF217, PDLIM4, CHRNA9, GRK4, TBC1D16, HDGFL3, GLIPR2, MBD4, NALF1, GOLT1B, OXTR, ARF4, DERL1, ELN, CSRP1, SLC22A15
2. Down: NOX1, GDF5, CLDN11, AK5, ABCA6, MSR1, LRRN4CL, ABCA8, RXFP1, FRMPD4, MRGPRF, PDE7B, SLC14A1, RTL3, TSPAN8, HSD11B1, CAVIN2, BMPER, ANXA10, KIT, FOXA2, OSR1, JADE2, GPR4, ABCA9, ARHGAP29, PDE5A, SMAD3, LPAR1, KCNK2, MEOX2, CNKSR3, PDE1A, TGFBR3, ECI2, MGAT4C, MAPRE2, BMP4, LINC00472, CDC25B, NOVA1, AGFG2, TFPI, TRERF1, TRPA1, GPR39, APOH, CCDC198, PAMR1, ATP8B1, CRADD, EHMT2, CPED1, BDKRB2, PLIN2, ANAPC13, LETM2, DENND2A, TERT, PPIL6, TGFBR2, LRRC20, AOX1, MASP1, LSS, TSPAN4, PDGFD, SGCE, C1orf140, ACKR4, FGF10, FBXO24, TXNRD1, LPAR4, ANXA13, TM4SF20, LMO3, KCND2, CA12, CLEC2B, SFRP1, KCNN3, ADH1B, FER1L6, FGL1, ADH1C, SHC3, RSPO3, DAPK1, PDE8B, SLIT2, ITGA10, NRGN, GNAI1, RXFP2, RESF1, FAM110B, ALDH3A2, C5, ARHGAP6, PTN, MGARP, MME, HGF, PPL, KITLG, CFH, AR, DPF3, CEBPD, KRTAP1-5, RAC2, GPR37, LGSN, SPX, HFE, WLS, UGCG, CSGALNACT1, GALNT12, PDK4, EVI2B, VIPR1